Gene list: LJP008 HCC515 24H-LY2603618-10
Species: Homo sapiens
Database: Enrichr library LINCS L1000 Chem Pert
Set type: genes differentially expressed after treatment with a drug or compound
Resource: https://clue.io/

Up-regulated or higher (51):
- AQP1 (aquaporin 1 (Colton blood group))
- ATF3 (activating transcription factor 3)
- CD55 (CD55 molecule (Cromer blood group))
- CEMIP (cell migration inducing hyaluronidase 1)
- CHI3L1 (chitinase 3 like 1)
- CITED2 (Cbp/p300 interacting transactivator with ED-rich tail 2)
- DHCR7 (7-dehydrocholesterol reductase)
- EGR1 (early growth response 1)
- EGR2 (early growth response 2)
- EGR3 (early growth response 3)
- EIF5 (eukaryotic translation initiation factor 5)
- EZH2 (enhancer of zeste 2 polycomb repressive complex 2 subunit)
- FHL1 (four and a half LIM domains 1)
- FOS (Fos proto-oncogene, AP-1 transcription factor subunit)
- FOSB (FosB proto-oncogene, AP-1 transcription factor subunit)
- FOSL1 (FOS like 1, AP-1 transcription factor subunit)
- GADD45A (growth arrest and DNA damage inducible alpha)
- GEM (GTP binding protein overexpressed in skeletal muscle)
- H1-10 (H1.10 linker histone)
- H3-3B (H3.3 histone B)
- HMGCS1 (3-hydroxy-3-methylglutaryl-CoA synthase 1)
- HOPX (HOP homeobox)
- HPGD (15-hydroxyprostaglandin dehydrogenase)
- ID4 (inhibitor of DNA binding 4)
- IER2 (immediate early response 2)
- IRS2 (insulin receptor substrate 2)
- ITGA7 (integrin subunit alpha 7)
- KDM5A (lysine demethylase 5A)
- KRT1 (keratin 1)
- LMO3 (LIM domain only 3)
- MAP1LC3B (microtubule associated protein 1 light chain 3 beta)
- ME1 (malic enzyme 1)
- NEU1 (neuraminidase 1)
- NXF1 (nuclear RNA export factor 1)
- PAN2 (poly(A) specific ribonuclease subunit PAN2)
- PPP1R15A (protein phosphatase 1 regulatory subunit 15A)
- PSMB8 (proteasome 20S subunit beta 8)
- RAB32 (RAB32, member RAS oncogene family)
- RAD9A (RAD9 checkpoint clamp component A)
- RASA4 (RAS p21 protein activator 4)
- RELB (RELB proto-oncogene, NF-kB subunit)
- RGS2 (regulator of G protein signaling 2)
- SNHG32 (small nucleolar RNA host gene 32)
- SULT1C2 (sulfotransferase family 1C member 2)
- TBC1D15 (TBC1 domain family member 15)
- TENT5A (terminal nucleotidyltransferase 5A)
- TKTL1 (transketolase like 1)
- TM7SF2 (transmembrane 7 superfamily member 2)
- TMSB15A (thymosin beta 15A)
- TSC22D3 (TSC22 domain family member 3)
- TUBB2A (tubulin beta 2A class IIa)

Down-regulated or lower (35):
EPHX1, PTP4A2, LGALS3BP, KCTD12, DCN, ADD3, ABCA8, CTSZ, ACTR2, IGLL3P, EREG, ERBB2, MARCKS, IGL, FUT8, SLC39A8, HLA-DQA1, CCNA2, IGKC, B4GALT5, FABP1, MTSS1, HPRT1, KRT23, IGHM,
KRT19, VOPP1, WFDC2, TGFBR3, FGL2, JCHAIN, PGAM1, KAZN, LY6E, THBS1
